# CRCGN015_HEPG2_48H:A16

Organism: Homo sapiens
Source: Harmonizome dataset Carcinogenome Chemical Perturbation Carcinogenicity Signatures
Set type: small molecule perturbation
Association: gene-small molecule perturbation associations by differential expression of gene following small molecule perturbation
Measurement: gene expression by L1000 assay

shahrm perturbation at 48 h in HEPG2 (Carcinogenome)

Increased expression (398):
TRIB3, FHL2, ARHGEF2, IL4R, NANOS3, TRIB1, MAPK13, STXBP3, INPP1, SARS1, DDIT4, TOMM34, ADGRE5, ZFP36, YARS1, IER3, ACVR1, YIPF4, PNKP, CARS1, PLEKHJ1, DSG2, GRB10, RTCA, ITGA5,
RPS6KA2, CTSL, MTHFD2, NARS1, SQSTM1, SERPINE1, ERCC1, KIFBP, DLGAP3, VAT1, C2CD2, TNFRSF1B, ASNS, GBA1, G0S2, LHFPL2, AARS1, SQOR, PRKAG2, GTPBP2, AVEN, CSGALNACT2, TP53I3, SLC25A24, UCHL3,
EREG, PHC2, LZTR1, CCDC92, GARS1, STX12, DDRGK1, PROCR, SPSB1, MAP7D1, ADGRL4, RPL39L, EIF4EBP1, PRSS8, TM2D1, SH2B3, STX1A, MMRN2, GPR183, SCG5, LRRC42, SFXN3, BECN1, ACOT9, PLK3,
GTF2E2, ADGRF5, KIF5C, RRAGD, MOCS1, CLDN8, GREM1, PWP2, LIN37, RALB, BLVRA, DRAP1, CSRNP2, CEBPG, RBCK1, FRY, LRRC8B, STIMATE, IL15RA, ELOVL1, PFKP, KCMF1, C5AR1, NOD2, VPS37B,
HSD17B1, IFRD1, SOCS2, STX4, OSGIN2, NCKAP1, USP6NL, PLPP2, FAH, SH3GLB1, NOTCH4, NT5E, PYGB, EHD4, DHRS7, HAX1, ZEB2, LARP6, HS3ST3A1, REM1, KYAT3, PCDHGA5, FUT1, WSB2, PLAUR,
UCHL1, CHAC1, TRPV2, RUFY1, LRRC8D, PRSS2, WDR13, TMEM53, TMEM147, FES, KATNBL1, PMAIP1, TSG101, PCDH17, IPO13, PRSS3, KIF3C, RAB4B, PTPRE, RSU1, NCLN, TRIP4, ARMCX1, XPOT, GATA6,
KCNF1, MFSD6, DUSP28, TUBB6, HLX, SEC22B, CKMT2, BSPRY, GBE1, PLAAT3, VTCN1, RNF128, STN1, FAM50A, RMC1, GPKOW, PTK6, S100A11, HIF1A, UBE2L6, MST1R, SPG21, MT1M, AK5, CLIP3,
ZPR1, KLK5, NGRN, TSPO, PFDN2, GFPT1, SCGB2A2, SH3BGRL3, ATP6V1H, MAPK12, PRR13, OLAH, CEP170, TERF2IP, SCAMP4, NPTX2, ANGPTL4, TRIM13, RHOC, CAMK1D, KLK6, GRAMD1C, KANK3, KCNIP1, SCPEP1,
WASHC5, CDS2, PRKCD, MRPS18A, SNRNP27, SLC31A2, PRR16, SCGB1D2, DYNC1LI1, PRELID3B, TREX2, CDCP1, LAMTOR2, CYB5R1, VASH1, SYBU, COX7A1, LILRB4, TPH1, NDUFS2, PHF11, TTC4, ANKRD6, RCN1, PDGFRA,
STEAP1B, ZNF250, ARHGAP22, PDE6B, ACTR10, ANO1, HTRA2, INHBE, TIMP1, DNAJC13, EDN3, KLF2, ACAP2, PLGRKT, RASL11B, ATF4, OTUB2, ZNF410, E2F2, FLII, ADAP1, TAGLN3, RUSC2, NDUFS1, PDE1A,
FXYD5, PSAT1, ADAM9, BCAN, CIB1, KCNS3, TH, PCDHB11, MCCC1, MSANTD3-TMEFF1, KCNC4, AGPAT4, KLK8, NSFL1C, GADD45A, ADAMTS5, SEC23B, JCAD, THBS3, TMPRSS3, PLD3, LOC100652777, PIGK, RAPGEF5, XPNPEP1,
POLD4, CLIC5, EMC7, RHBDF1, MAFG, CEP15, DUSP12, SOX4, TPPP3, BCL10, BYSL, POLL, RAPGEF4, LTC4S, MICAL1, TICAM1, DSE, ASIC4, HOMER3, NDRG4, ATF3, ICAM5, SLC35G2, TMED5, EIF2B4,
TGFB1I1, THBD, CALHM2, CYTH2, PLAAT2, LRRN2, ASL, PDCD6IP, DTD1, ENTPD6, SYT17, ATP6V1E1, RALA, IL1RAPL1, AUP1, CALB2, PLAAT1, CSN1S1, RHOQ, NFKBIL1, GLRX2, VAMP5, ELF5, CCRL2, GPX4,
TMEM184B, NHERF2, GNG5, GPR137B, DCX, PANK2, GNA15, CLIP4, NDUFS7, SLC35F6, GJA4, TMEM204, RAB11FIP5, RTN4, ATG7, TCN2, TMBIM1, SV2A, SEPTIN5, SPINT1, TIMP2, MAN2B2, SMARCAL1, TRAPPC11, LILRA4,
OR10H1, MGLL, ELANE, AHCYL1, LRRC49, KLHL2, DYNC1I2, GSTT2B, SH3YL1, ADIRF, YES1, CNDP2, HAPLN1, TREM1, TIPARP, NPDC1, BIK, PTPRN, NUDT19, MPDU1, NAGLU, SLC67A1, IARS1, DDAH1, CD300C,
ANKRD27, GGT5, TRIM36, VRK2, GRIA4, EIF2B2, RSBN1, FOXI1, SYNGR3, CDC42SE1, PAM16, PHLDA2, RPF1, QTMAN, FOXD1, CD55, NCF2, WARS1, LIF, TALDO1, TIE1, KCTD14, TNFRSF8

Decreased expression (460):
RPS4Y1 CENPE PSMD10 MCM3 C2CD5 KIF20A PECR APOA2 TOP2A BIRC5 CCNB2 STMN1 DLGAP5 CCNA2 HMGCS1 LBR MYCBP NUSAP1 KIF4A CDC20 PYGL EZH2 PDLIM1 CCNB1 ALDH1A1
EPB41L2 ASPM ASF1B B4GAT1 MAD2L1 CDK1 TTK FEN1 KIF11 APOH C5 NCAPH HMMR ZBTB35 SPAG5 MCM5 FDFT1 HMGCR TPX2 POLR1A OIP5 RHOB DHFR SESN1 HELZ
GINS2 KIF15 PTTG1 MCM10 TRMT5 HJURP MKI67 ITGAE HMGB2 TMEM97 ATP5MF SPDL1 POLA1 CHCHD7 ZWILCH KIF23 ERCC6L NUDT1 CTSC NCAPD2 POLR2B SPC25 YTHDC1 HMGN2 CDC25C
CDCA3 CENPA BRCA1 TROAP PLK1 CCL16 ZNF10 SLC22A5 PBK SOAT2 CDK6 PRC1 PM20D1 CDKN3 XPO7 UXT NASP NAA15 LMNB1 BANF1 CDCA8 ANKRD49 ZNF266 MBNL3 SCARA3
AURKA POU2F1 ZMYM1 PPT2 ERC1 CKAP2 CDCA4 CENPN PCLAF MREG HIRIP3 LAMC1 MCM6 HELLS TF MAP4K1 ALG8 MIS18A TIMM8A WDR82 HTD2 ANAPC2 RFC3 ADH6 PLK4
RRM2 ADRB2 MTTP TK1 TNFRSF21 LIPC CA5A MCM7 ZNF384 NEK2 RESF1 UBE2C CDC6 PURA POLE3 TUBGCP5 CXADR PSME1 PDIA4 CFI GTSE1 PROS1 NUP85 PSME2 APBA1
CNOT1 WBP11 PAXIP1 TSR2 TSPAN6 VRK1 MLEC GTF2I DCAF6 RFC2 RACGAP1 PLEKHA5 MVD SH3D19 KLF13 TUBD1 HPR RPS6KB1 HADH PAGR1 PRKAB2 IL17RB KIFC1 MPC2 BCAS3
VAV3 PPM1D SASH3 NUCB1 NUP160 CETN2 A1CF BARD1 PRCP C1S NPR2 IFNA13 IDI1 CWC25 KIF18A FANCC LRP5 NCAPG2 CD99 AMACR DUT SERPINA4 PDE3B KIF18B FRS2
MUC5B SHMT1 PIK3R4 SHCBP1 ODAM ITIH2 RFX7 ZXDC CNTLN MNS1 CDK19 CDC45 S100B GOLIM4 PDIA3 ABCG5 BMP4 CHPF DCAF16 COPB2 DONSON HMGB1 SLC37A4 FBXO5 NXT2
ZBTB44 SLC30A10 RNASE7 ORC6 GGH LOC112694756 RBM4 LUC7L3 RBBP6 DENND1C CD96 ANAPC15 TTC38 ASB9 SLC25A1 NDC80 SERPINA7 CCDC15 PDK2 CKS2 MS4A1 ISOC2 DBF4 ABCD1 ATP5PF
FOXM1 CENPI HSD17B7 ZAP70 MAGT1 APOM RCOR3 ALAD CENPS-CORT MOCS2 PNPLA3 AP2M1 PPIH NOL11 NUP93 PCF11 PRB4 COX16 STX17 BRIX1 CHURC1-FNTB DDB1 MORF4L2 SUV39H1 ZNF443
TFAM PCYOX1 MSH2 C4BPB SLC10A1 HOXA7 CNNM3 SERINC5 EXO1 KDM1A TYW1 POLK THOC2 BBS4 BORA PRR5 UGGT1 NFKBIA MDN1 ZNF813 ZWINT TPR PIPOX ZNF428 POM121C
BCLAF1 GINS3 SLC67A2 HACD3 PNISR OTC SULT2A1 MAPK9 ANG EML4 SLC2A4RG SRP9 ATF7IP2 RNASE4 HMGN1 NDUFA1 LIME1 UPF2 ZKSCAN8 SLC39A7 SIRPG SERPIND1 ALDH7A1 CYP27A1 ZMYM3
DNMT3B MTUS1 AHCTF1 ZNF551 ASGR1 PTPN13 MFAP4 DTL AURKB MIS12 ZNF587B PRUNE1 ZNF134 REXO4 UTRN UFM1 ATAD5 SLC7A6 SMN2 FUS MYBL2 ATAD2 L1TD1 BPTF SRSF1
PPIG GLUL CD19 LPAR6 PRMT7 MAP3K4 ITM2C CELSR2 POMK CA14 ADH5 MSH3 LSM6 CDC42EP4 SLC26A2 ATRX SORL1 MSMO1 BPHL COX7B F7 SCAF11 PARPBP CERT1 LANCL1
SELENBP1 MAP4K4 AHSG PCNT ZNF200 PLA2G2A HNRNPUL2 HSP90B1 CYP4F12 SERPINH1 CDK2 PDSS2 TRAT1 CHL1 IFITM1 TRH PISD DSN1 ZNF12 KLHDC2 AUNIP UPF1 TECR GYG2 NUP54
LMAN2L TRIP13 DHX29 ASTE1 MRFAP1L1 PPP1CA DDX5 CENPU CCS SEC13 KPNA2 NONO MTPAP RAB1B GALK1 SERPINA10 COQ3 FKTN EWSR1 RAPGEF6 ADI1 SLC30A1 CLCA1 FAM8A1 AAAS
MGST2 GLRX5 DEPDC1 ALDH18A1 ZNRF2 EIF4G1 PSRC1 METTL16 NARS2 TARDBP FAM13B LAS1L KDELR2 STAT3 SERPINC1 SETD2 XPO1 GINS1 PRP4K UBP1 POGLUT2 PDK3 JPT2 RFXAP KIF22
TACC3 URM1 KRT33A FNBP4 FCGBP ZBTB24 H2AJ LAMA5 RAD51AP1 RNF167
